Organism: Homo sapiens
Source: Enrichr library HDSigDB Human 2021
Set type: gene signatures collected for Huntington's disease research
Resource: https://www.hdinhd.org/

Genes (40):
- ADORA2A (adenosine A2a receptor)
- ARHGEF39 (Rho guanine nucleotide exchange factor 39)
- ATP6V1C2 (ATPase H+ transporting V1 subunit C2)
- CLSPN (claspin)
- CNR1 (cannabinoid receptor 1)
- CPNE9 (copine family member 9)
- CYP2A13 (cytochrome P450 family 2 subfamily A member 13)
- CYP2A6 (cytochrome P450 family 2 subfamily A member 6)
- CYP2A7 (cytochrome P450 family 2 subfamily A member 7)
- DDIT4L (DNA damage inducible transcript 4 like)
- DMKN (dermokine)
- GPX6 (glutathione peroxidase 6)
- GRIN3B (glutamate ionotropic receptor NMDA type subunit 3B)
- GRM4 (glutamate metabotropic receptor 4)
- HRK (harakiri, BCL2 interacting protein)
- IDO1 (indoleamine 2,3-dioxygenase 1)
- IFI27 (interferon alpha inducible protein 27)
- IFI27L1 (interferon alpha inducible protein 27 like 1)
- IFI27L2 (interferon alpha inducible protein 27 like 2)
- IL17RC (interleukin 17 receptor C)
- IL2RB (interleukin 2 receptor subunit beta)
- KRT9 (keratin 9)
- NRN1L (neuritin 1 like)
- PDE10A (phosphodiesterase 10A)
- PHEX (phosphate regulating endopeptidase X-linked)
- PIPOX (pipecolic acid and sarcosine oxidase)
- PLK5 (polo like kinase 5 (inactive))
- PTPN7 (protein tyrosine phosphatase non-receptor type 7)
- PTPRVP (protein tyrosine phosphatase receptor type V, pseudogene)
- RYR1 (ryanodine receptor 1)
- SCN4B (sodium voltage-gated channel beta subunit 4)
- SEC14L3 (SEC14 like lipid binding 3)
- SERPINB1 (serpin family B member 1)
- SLC4A11 (solute carrier family 4 member 11)
- SPATA21 (spermatogenesis associated 21)
- TMEM114 (transmembrane protein 114)
- TMPRSS6 (transmembrane serine protease 6)
- TNNT1 (troponin T1, slow skeletal type)
- UPB1 (beta-ureidopropionase 1)
- WNT8B (Wnt family member 8B)

Gene list: Down-regulated Genes In HdhQ111 C57BL/6J Mice (Late Age Window) GSE88920
Study: GSE88920
